# CPC012 PC3 24H-BRD-K71935468-10.0

Organism: Homo sapiens
Source: Enrichr library LINCS L1000 Chem Pert
Set type: genes differentially expressed after treatment with a drug or compound
Resource: https://clue.io/

Up-regulated or higher (112):
ADCY2 ADD3 ADH5 ADRA1A AKAP13 AKR1B1 AKT1 ALDH3A1 ANP32A AP2S1 APEH APMAP APOE ARHGAP19 ARHGAP33 ARHGAP35 ASRGL1 ATP1A1 ATP6V1E1 BIN1 C11ORF48 C2CD5 C5 CAPZA2 CARMIL1
CCHCR1 CCL25 CDC14B CDC40 CDHR1 CDKN2D CEP76 CLDN7 CMAS CNMD CNTN1 COL8A2 CPD CYP2W1 DCAF10 DCAF11 DDX28 DNAI2 EDEM3 EMC7 EN1 ENPP1 EPOR ERLIN1 ETV2
FAM149B1 FKBP4 FOXC2 GAPDH GMFB GNAT1 HEMK1 HLF HLTF HMBS HNF4G HNRNPAB HOXB8 HSD17B11 IL16 ITGB3 KIF18B KIF5C LAP3 LOXL2 MAIP1 MAP2K2 MCTP1 MEIS3P1 MELK
MNAT1 MPIG6B MSX1 MT1G MTMR7 NBR1 NCR3 NEU2 NOS3 NOSIP NR3C1 PAX4 PHGDH PHKB PKLR PLCE1 PNMA2 PRKAG2 PTK2B PTPRC RRAGA SLC27A3 SMC1A SNCA TAF1D
TAF4 TAFAZZIN TALDO1 TBC1D9 TMEM97 TRAPPC3 UBAP2L UBE2C UBQLN2 VWA7 WASHC3 ZNF195

Down-regulated or lower (51):
AMBN, DDX3X, CD68, BTN3A1, CAPNS1, OPLAH, ATXN7L1, NUP133, RADX, MAPKAPK2, OXCT1, EPRS1, CACNB1, ACTR5, FEV, FEM1B, DEGS1, TP53BP2, TIMM17B, ZC2HC1C, NT5DC2, ART3, ASMT, JMJD6, AP2B1,
ERBB2, STAT5B, GZMK, LSR, NRAS, ANAPC5, BABAM2, FIS1, LINC01565, BLCAP, LHCGR, AKAP1, FBXW4P1, BCAR3, C2orf72, RECK, KCNK15, FXYD6, APRT, ID4, HNF4A, FOXG1, GRK3, COPB2, PTK2,
CD84
